Organism: Rattus norvegicus
Source: Enrichr library DrugMatrix
Set type: genes differentially expressed in rat or human cells and tissues after a compound
Resource: https://ntp.niehs.nih.gov/drugmatrix/

Up-regulated or higher (285):
Trpm7, Mrpl9, Aldh3a2, C5l1, Fetub, Nipsnap3a, Rnd2, Psme2, Sds, Erlin1, Uba2, Gne, Qprt, Mpnd, Urod, Eif4a1, Hdip1, Sec11a, Lyplal1, Vegfa, Wbp2, Pon1, Upb1, Cyp2c11, Snrnp27,
Mtarc2, Vdac2, Cstb, Enpp2, Ndufb11, Grpel1, Ndufv2, Tmed2, Ivns1abp, Jade1, Auh, Sub1, Apcs, Pyroxd2, Gnpnat1, Luc7l2, Slc25a33, Akr1c14, Chmp5, Kat2b, Tram1, Ptgr1, Sec23b, Slc25a30, Cbr4,
Cyp51, Washc3, Amacr, Sephs2, Kdelr2, Arf4, Retreg1, Emc3, Selenoh, C4bpb, Wdr11, Scp2, Nit2, Plpp5, Hacl1, Fndc3a, Vps29, Asgr1, Itih4, Rps10, Cd74, Rnf128, Hao2, Tspan12, Sorbs1,
Ammecr1l, Hmgn1, Cdh1, Icam1, Tyrobp, Mrpl32, Fmc1, Hnrnpk, Cnn3, Glyatl2, Mgst1, Ftcd, Hhex, Mrps30, Vtn, Rnpc3, Prkd3, Ubl3, HIAT1, Abca8a, Zfand6, Stbd1, Plpbp, Ca5a, Usp33,
Ugt2b15, Rps17, Mtss1, Cpq, Mat1a, Spcs3, Pck1, Pigr, Tmem256, Tmem205, Cyb5a, Baz1b, Pbld1, Ube2b, Tmed7, Mat2b, SULT1C1, Dnaja2, Xylb, Cyp2e1, Sdcbp, Spp2, Bri3, Gemin6, Enpep,
Ppif, Uxt, Rnls, Gchfr, Stt3b, Timm23, Apoe, Nme1, Serbp1, Fads1, Ccdc126, Papss2, Gsta3, Fabp1, Slco2b1, Tbca, Bet1, Trappc13, Pnrc2, Tmem223, Mpc1, Fmo5, Aifm1, Ctsf, Hprt1,
Rps6, Rpl10, Slc37a4, Acaa2, Asgr2, Sult1e1, Acsl4, Prdx1, Aldh6a1, Rps19, Use1, Cavin3, Hadh, Nipsnap1, Mbl1, Ndfip1, Lamtor2, Stac3, Ankrd46, Tgoln2, Cyp7a1, Phb2, Psma2, Hsd3b7, Selenop,
Slc10a1, Smim7, Lrp11, Arhgef3, Cox14, Tbce, Maob, Sft2d2, Ahcy, Sdc2, Cdo1, Impa1, Gclm, Rbbp7, Serpina10, Uqcrc2, HSD3B, Cept1, Sult2a1, Yipf5, Selenof, Yrdc, Eif5, Gamt, Hnrnpm,
Fkbp11, Gc, Selenow, Alcam, Oas1k, Cr1l, Rpl23, Stag1, Rpl39, Ccl6, Kmo, Cnppd1, Bkgd, Irf7, Tmem218, Apoa2, Decr1, Stat2, Camk1, Pacc1, Txn1, Pnp, Cfi, C2, Kdelr1,
Tmem50a, Psmb10, Ndufa5, Snrnp25, Fbp1, Cyp1a2, Ddc, Grhpr, Rpsa, Slc38a3, Aadac, Laptm4b, Cdc50a, LOC100910973, Pgcka1, Rab29, Sod1, Pccb, Rbp1, Trak1, Lamp1, Prdx4, Marchf6, Rnf139, Usp18,
Acadm, Nudt16, Slc40a1, As3mt, Rps20, LOC679725, Cops4, Clic2, Cpt1a, Lsm5, Fth1, Prodh2, Furin, Rab11a, Rreb1, Gucy1b2, Gys2, Slc2a2, Pfkfb1, Mtarc1, Ndufb8, Hsd17b2, Fgf9, Babam2, Wdr13,
Cd302, Tmem14c, Rbis, Cmpk1, Ugp2, Foxa2, Cert1, Ugdh, Psme1, Pdcd6ip

Down-regulated or lower (315):
Dusp2 Dpyd Cideb RGD1563521 Ndufb5 Avpr1a Slc27a2 Etfb RGD1561181 Ppcs Ppp2cb Eef1b2 Rps3a RGD1565157 Cyp3a23-3a1 Kcna2 Bzw1 Glrx3 Uqcc2 Mvd Acsl1 Ibsp UGT1A6 Crot Canx
Dnajc15 Sert1 Ldhal1 Nudt4 Nfe2l2 Atp5f1a Ldhd Adh1c Arhgef19 Parp16 Depp1 Nr1h4 Dcxr Retsat Btg2 Ninj1 Prxl2b Ca3 Slpi Sdf2l1 Ndufs7 Araf Nsdhl Gldc Tsc22d1
Msrb1 C4bpa Prodh1 Serpina3m Alad Pts Nit1 Bsg Trap1 Cycs C18h18orf32 Slc22a7 Nedd4 Dusp3 Tmpo Gjb1 Orm1 Plpp3 Cops9 Hspa5 Copz1 Eif2s2 Notch2 Slc34a2 Csrp1
Creld2 Cyp2c22 Serpina3c Fgb Lgalsl Psma4 Pgk1 Chkb Atp5f1d Tprg1l Inhbe Lman1 Tmem176a Faap24 Insig2 Phlda3 Gckr Tent2 Aox1 Fabp7 Rida Capn15 Sparc Rnf8 Alb
Tmem97 Manf Pxmp2 Ran Arg1 Id2 Ppdpf Atp5mc1 Stat3 Srd5a1 Snx3 Slc25a3 Agpat2 Secisbp2l Zfp36l1 Prph Hp Chka Gbe1 Mif Pklr Acox2 Baat LOC302085 Mrfap1
Ttn Serpind1 Eci3 Tsku Crat Hmga2 Acox1 Stmn1 Cops6 Wbp1l Agt Comt Vdac3 Ces1c C9 Cyp3a18 Gclc Guk1 Abcb6 Nt5e Cth Glul Hibadh Atp5mc3 Fasn
Dnajc3 Samm50 Nptxr Acly Gck Masp2 Dexi Cisd1 Smpd1 Sc5d Taldo1 Mrps16 Dapk1 Adora3 Ptprj Xpo1 Itih3 Erp29 Gadd45gip1 LOC685548 Map2k5 Psmb4 Akr1d1 Amfr Ei24
Clpp Pttg1ip Mrps5 Adipor2 Pgap6 Cd14 Ppp1r3c Cxcl12 Tmem150a Vmp1 Tmbim6 P4hb Gda Gdi2 Mgat3 Tspan31 Pmvk Ppa1 Slc6a13 G6pc1 Pmpca Nr1h3 Azgp1 Pdia3 Acsl3
Mrps7 Atp5po Pdk4 Ndufaf8 Man1a1 Psmd4 Mrpl15 Popdc2 Ndufb7 Ier2 Stard10 Rpl32 Smim14 Mag Cpn1 Znrf1 Cdkn1a Tacr1 Ehhadh Raly Sars1 Rpl29 Cmtr1 Tpst2 Gnmt
Acadvl Atp5f1c Nlgn2 Cbs Khk Pgam1 Cisd3 Sigmar1 Clpx Fbxo9 Kynu Hrg Ephx1 Clu Acta2 Swi5 Rarres2 Ang Rab17 Ctsl Osgin1 Psmg1 Fbxw5 Mrpl45 Ndufa3
Pgrmc2 Pecr Gars1 Pc Sumo3 Txndc15 Smad5 Atp5mc2 Suclg1 Hsd17b6 Glod5 Klf6 Akr1a1 Psmc4 Rnase4 Tst Cp Serpina3n Hspa8 Atf3 Tgm2 Cyp2c6 Atp1b1 Ubqln1 Hal
Slc16a1 Gabarap Gadd45a Apoa1 Pitpnb Isca2 Puf60 Apoa5 Ifrd1 Litaf Banf1 Cdc42 Lias Ldha Tfrc Jun Acss2 Enc1 P2ry2 Pnrc1 Napa Gstm1 Cd63 Csad Mal2
Cox7b Mpst G0s2 Rab38 Bckdhb Ttc13 Hspe1 Pdlim1 Bmal1 Rps11 Creg1 Pah Tubb4b Dus1l Vps51

Gene list: Tosufloxacin-2000 mg/kg in CMC-Rat-Liver-5d
